Silenced gene: SUPT20H
Species: Homo sapiens
Database: CM4AI KOLF21J CRISPRi Gene Perturbation Atlas, Harmonizome

Up-regulated genes (371):
ABCB10, ABCC2, ACER1, ACTMAP, ADAMTS9, ADGRE1, ADGRG7, AFF4, AGPAT2, AHSG, AKAIN1, ALG11, ALOX5AP, ANKRD20A1, ANKRD34A, ANKRD62, ANLN, APLNR, AQP8, ARAP2, ARAP3, ARHGAP28, ARHGEF12, ARL2BP, ASB4,
ASIC3, ASPA, ATF2, ATOH8, ATP2B1, ATP6V0D2, BLOC1S6, BRAP, BRDT, BSPH1, C1orf210, C1QL4, C9, CAPN1, CAPNS1, CASQ1, CCBE1, CCDC180, CCNB3, CCNT2, CCR10, CCR7, CCR9, CCSAP, CDC42EP3,
CDK14, CENPE, CENPI, CGB2, CHCT1, CIMIP7, CKM, CLCA1, CLCNKA, CLEC14A, CLIC5, CMA1, CNTNAP5, COL23A1, COL9A2, COMMD3, CPLANE2, CPN2, CPVL, CPXM2, CRYBB3, CRYGC, CTSB, CXorf58, CYP2A6,
CYP4F12, DCAF11, DEFB124, DEFB4A, DENND2B, DHRS9, DIS3L2, DLK1, DMPK, DNAJC5B, DOK2, DPP4, DRAM2, DRC5, DTNA, EMC10, EOGT, ERG, F7, FAM193A, FCGR3B, FGF13, FGF16, FIGLA, FILIP1,
FKBP3, FOXA2, FOXD4L1, FRK, FTCDNL1, GABARAPL2, GABRP, GALR3, GASK1B, GCA, GGH, GIPC3, GLOD5, GOLGA8M, GPAT3, GPBAR1, GPC6, GPR173, GPR21, GRIK2, GRXCR2, GSG1L2, GSTT2, GSTT4, GTF3C3,
GYPB, H3-5, HAUS4, HBA1, HBA2, HDAC1, HEG1, HES3, HES7, HIGD2B, HLA-DPA1, HRG, HUS1B, IDE, IGIP, IL17RC, IL27, IL36G, ISL1, ITGA2, ITGB5, JMJD6, KCNA1, KCNH8, KCNJ1,
KCNV1, KHNYN, KIAA0408, KL, KLHL30, KLHL41, KLHL6, KLLN, KLRB1, KRTAP5-10, LAPTM5, LARP7, LAX1, LEFTY2, LGALS1, LILRA6, LMO7, LMX1A, LPP, LRIT3, LRRC14B, LRRD1, LST1, LY6L, MACF1,
MAGED4, MAP1LC3B2, MARCHF2, MDC1, MDK, MDP1, ME1, MED30, MEF2D, MEIKIN, MEIS1, MGRN1, MMAB, MPL, MRC1, MS4A4E, MTX1, MUCL3, MYLK2, MYO1G, NBN, NCCRP1, NDFIP1, NDN, NEFH,
NF1, NHERF4, NOD2, NPRL2, NR1H4, NR3C1, NR4A3, NRGN, NRROS, NSMCE1, NTS, NUP133, NUTM2A, NXNL1, OAS1, OGDH, OLIG1, OPALIN, OPN4, OPN5, OR10AG1, OR2A25, OR51B5, OR56A3, OR56B1,
OR7D2, OR8A1, PABPC1L2B, PASD1, PATL1, PCDHA8, PCDHB6, PCDHGA2, PDE8A, PHACTR2, PHF8, PI4KA, PIP4P2, PIWIL1, PLEKHA2, PLPP4, PNMA5, PODN, PPARG, PPEF2, PRAM1, PRDM12, PRKAB2, PRPF31, PTGIS,
PTN, PTP4A1, PYGL, RANBP2, RBPMS, REN, RFK, RFTN2, RGR, RHOQ, RILP, RIPK4, RNF7, ROGDI, ROPN1L, RPL7A, RUSF1, RYR1, S100A1, SAXO6, SCAPER, SCGB3A1, SCN2B, SCRN1, SELE,
SELL, SEMA6A, SEPHS2, SERINC4, SERPINB11, SERTAD3, SGIP1, SHCBP1L, SHOX, SHOX2, SHROOM3, SLC17A8, SLC22A10, SLC22A24, SLC25A5, SLC2A4, SLC38A8, SLC4A1, SLC5A1, SLC6A13, SLIT2, SLITRK4, SLITRK6, SMAP1, SMCO1,
SMIM5, SMPD1, SNX2, SPAAR, SPACA7, SPAG11B, SPAG8, SPANXC, SPARC, SPEM2, SPIN2A, STEAP1B, STIM1, STMND1, STOML3, SYNE2, SYNE3, TAS1R3, TBC1D5, TCAF2, TCEAL8, TCIM, TDRKH, TEKTL1, TEX10,
TEX36, TGM5, THAP12, TIAM1, TIMM22, TLR7, TLX2, TMBIM4, TMEM217, TMEM237, TMEM59L, TMEM67, TNIP3, TNNT1, TNR, TOMM7, TPRX1, TPSB2, TSPAN18, TTC16, TXNDC8, TYR, UBA7, UBALD2, UBE2S,
USP47, VASP, VBP1, VSIR, VWA5B2, WDR97, WFDC9, WNT3, YPEL5, ZDHHC18, ZDHHC2, ZMAT3, ZNF155, ZNF385A, ZNF467, ZNF564, ZNF585B, ZNF648, ZNF728, ZNF747, ZNF780A
